Gene set: U-0124
Species: Homo sapiens
Database: Enrichr library LINCS L1000 Chem Pert Consensus Sigs
Set type: genes differentially expressed after treatment with a drug or compound
Resource: https://maayanlab.cloud/sigcom-lincs/#/Download

Up-regulated or higher (246):
PCYOX1, S100A2, FERMT1, KLK10, UBE2S, PLCB1, KIT, CD69, FMO3, COPS7A, TMSB15A, SNTB1, SOX9, KANK1, HPGD, GPATCH2, MBD2, MED1, YME1L1, ENC1, RAD23B, PRDX1, ATP6V0E2, STX10, IMPA2,
USP3, IDH3B, ADORA2B, KLK11, DDX3Y, IER2, GRB14, DNTT, VTCN1, JMJD6, HLA-B, SNRPB, NHERF1, CAPN2, PFKP, CAP2, TSPOAP1, SEC14L2, DSTN, MET, IL18, DNASE2, KRT14, NPR3, CEP55,
ATP2B4, NT5DC2, LMAN1, RPS4Y1, KDM5D, ATRN, SLIT2, CD9, GKN1, GTF2I, GPX3, FOXG1, LMNB2, FASTKD5, SULF1, EVL, CXCL10, CALR, MACF1, TNS3, STAP1, AKR1C3, KCNMB1, NOP56, CRYBG1,
IGFBP2, CASP2, HAS2, MKNK1, TGFBR2, MYO5C, KDELR1, CD2, GADD45G, PITX1, C1QA, ZNF91, PKM, CYFIP1, CPSF1, PRMT1, SULT1C2, YWHAE, PMPCA, TARBP1, DUSP14, GBP2, DSP, SLC12A8, PCLAF,
TIAM1, IFRD2, RPL10, CSNK2A1, EEF1D, TRIM16, CENPB, POLE3, EEF2, MED24, UNC13B, CORO1A, CS, ITGB4, JUP, HMGB2, ELP1, CD14, PIN1, KIF20A, CENPE, SRC, NR1H2, APMAP, PLOD2,
GCNT1, NIPSNAP1, SYNM, CXCL9, NNT, IKBKE, EFNB2, LAG3, SPIN1, TFF2, PDE8B, ELAVL1, GSAP, TMEM259, PTPRA, ENO2, VEGFA, MAPKAP1, HACD1, TPM2, LPP, RHOA, CTSB, PPP5C, NKX3-1,
MYBPC1, FGF9, PTBP1, CHI3L1, GOLM1, EIF1AY, OSBPL10, RSL1D1, HLF, TGFB1, ADAM15, PPP2R5E, FOCAD, ALDH1A1, CDC20, TPM4, CHAC1, HNRNPAB, PGC, KLHDC3, PUF60, AMIGO2, IMPDH2, KRT15, GATA6,
TPX2, EZH2, CA9, ABCF1, SLC47A1, GATC, FKBP1A, ST6GAL1, TUBB4B, GJA1, AGAP1, YIPF5, TMPRSS3, PDLIM3, WWTR1, TM9SF3, CNOT3, PCNA, BCHE, PRPF4, ATP6V1D, SLC1A3, RFC5, MYOF, VSIG4,
MYO6, STX1A, CDS2, BSPRY, S100A10, COPE, AKAP1, DEPP1, ALOX5AP, ACTB, PFN2, CSF1R, GSTK1, KHDRBS3, CST3, ATP5F1C, PPP2R1A, C1QB, LRIG1, ACLY, GZMK, SNRPB2, SLC39A14, AK4, ARF1,
MRPL3, LTA4H, GANAB, PHKA1, FARSA, CAPZB, MKKS, GNG10, PAICS, ARHGEF28, LMOD1, SOX11, MPPED2, ACP6, ME3, GZMA, RIMS3, DDX17, EFEMP1, YBX3, BSG

Down-regulated or lower (244):
PLAC8, HMGCS1, SLC39A8, IFIT3, ARHGEF40, HERC6, FKBP1B, OAS3, QPRT, IFITM1, OAS1, PLIN2, SLC30A1, CEACAM5, CDKN1C, DNAJC12, SELL, TNFAIP6, HBB, TGFA, CDKN1A, AASDHPPT, WIPI1, SLCO3A1, AGR2,
EAPP, MLF1, PDE9A, MT1F, CEMIP, CEP68, IFIT2, MT1M, RAP1GAP2, CHGB, MUC2, CDKN2C, TPPP3, FABP1, IRS2, IFNGR1, KRT20, EDN3, CRISP3, FEZ1, BID, ATF3, QPCT, CHRNA3, OLFML3,
MTF2, SQOR, MT1H, DUSP5, HSPA6, ACAP2, TCTA, TSNAX, TFPI, DNMT3A, ID1, GREB1, KLHL24, GPX7, MT1HL1, HMOX1, BEX3, CXCL12, MT2A, IFI6, NPY1R, PRKAR2B, DLC1, STC1, RGS5,
BANP, UBQLN2, HSPH1, CPE, DOCK9, MX2, ASAP2, RELN, SP110, MFAP3L, LXN, CCR7, COL15A1, GOLGA8H, MME, SLC16A6, IL1R1, FGFR3, LCN2, PUDP, SEZ6L2, POLR2I, BIRC3, ISYNA1, COL14A1,
ANPEP, CEACAM7, GALC, STK10, MAT2A, AQP3, CEACAM6, RRP8, SPARC, AGTR1, SEMA6A, SAMD9, MARCKS, BEX4, PLSCR3, MICAL2, STS, WDR45, LAMP3, PCOLCE, INPP5A, TFF3, ADIRF, TFPI2, CPB1,
CXCL14, FADS1, MT1X, MAP7, CD93, BASP1, SEC62, MGLL, GREM1, MAGEA3, CRISPLD2, SERPINI1, CYBA, RASGRP3, SIDT2, LMO2, CACNA2D2, HERC5, MT1G, MAGEA12, EDNRA, TBX3, SESN1, IFIT1, HSPA2,
PCCA, ZIC1, ZG16, FGFR1, PSMD2, CDC42EP3, ADD3, ISG20, KIF2A, EGFL6, NDE1, BCAS1, NET1, SERINC5, IFI44, SPINT1, DCLK1, SECISBP2L, ADGRG2, TBX2, FXYD3, C4BPA, MX1, LEFTY1, ITIH5,
RELB, PRKACB, FAM171A1, S100P, PF4, RAPGEF5, CXCL8, CLCA4, DMBT1, ICAM2, AKR7A2, TSPYL5, MMP3, HTATIP2, FAM13B, ARMCX1, ACP5, ECM1, HSPA1A, GNG11, SCUBE2, GPA33, NT5E, GGH, TRIM38,
PPM1B, GDF15, BAZ2B, PELI1, SCG5, PPP3CA, ADGRF5, AQP1, BIRC2, PLAT, SGK1, PAPSS2, RET, SMC1A, NTRK2, SRGN, LPAR1, IER5, MAGEA6, IFI27, MMD, GPM6B, RSAD2, HEPH, ACOT7,
IGF1, CLCA1, XPNPEP1, LY75, TMT1A, SNAI2, ISG15, SEMA5A, PLGRKT, OLFM4, TFDP2, APOD, MDK, ATP2A3, PADI2, DLK1, CLEC3B, OAS2, CLC
